# CRCGN016_MCF10A.WT.HP_24H:D07

Organism: Homo sapiens
Source: Harmonizome dataset Carcinogenome Chemical Perturbation Carcinogenicity Signatures
Set type: small molecule perturbation
Association: gene-small molecule perturbation associations by differential expression of gene following small molecule perturbation
Measurement: gene expression by L1000 assay

tributyltin 1.0 um perturbation at 24 h in MCF10A.WT.HP (Carcinogenome)

Increased expression (1000):
PPP1R13B WIF1 FAT1 RAP1GAP HMOX1 ABHD4 SNAP25 KIT CD200 UBQLN2 SCRN1 SGCB MXRA5 H2BC21 ITFG1 STAP2 DFFA TIMP2 PPOX MC4R TERT SMIM40 SERPINA6 GLRX MYL9
GTPBP2 ATP6V1B1 CCL2 SCG3 FRY ARHGAP24 EGF RAB21 PTPN1 ZW10 GHR GBA3 BPHL PCDHGA1 PTPN7 CPSF4 CAPN9 EDN1 DNMT3A SCN2A TREML2 FBXL12 PIK3CA C5 CXCL2
SMNDC1 ARID3A GRIN2A PTK2B ARHGEF2 PARM1 SALL2 MMP13 ERBB4 TESK2 RUNDC3A LOC128125814 CLDN11 PCSK1 LOC102724652 RFPL3 DOK5 FRAS1 PPP1R15A CHST4 SLC6A9 ALAS1 LRIG2 SEMA7A PCDHB1
IL22 SPATA7 CHST1 KLF3 DRC11 SEC14L5 UGDH HERPUD1 HOXA3 SLC12A5 ACKR3 HYOU1 TTLL7 HAO2 GPR176 ARID3B MAMLD1 ACVR1 LINC02854 ESM1 ASCL3 RHEX RALA PPP1R16B TLR7
DGKB TSNAXIP1 AP3B2 KATNIP FUT1 HTRA1 ZNF154 CDK3 NEUROD4 AIFM2 CEACAM4 MMAB ACVRL1 AMT RFPL2 PROP1 ROBO3 RIC3 DYRK3 STIMATE CCDC71 NTF3 ARID5B CDH11 FRZB
PLCL1 DYNC2H1 DNAI4 NOTCH1 GPR50 OVGP1 CNTLN INKA2 SCAMP5 NUCB2 IL9 CLCNKB GPRC5D ZNF202 EXO5 KRT83 SYN1 SARM1 PTPRK SCN3B PDE7B NHLH1 NT5DC2 DBF4B TRHDE
ESR2 BEST2 DNAH6 RBM15B HDAC5 SSBP3 THSD7A OR10J1 ZNF235 OPRD1 TSHZ2 PPM1E ARHGEF15 FBXL7 ACTL6B ACSM3 PRLH ZNF682 SQSTM1 ADAM30 GABRG2 ANGPTL2 TMEM35A HTR2A EFR3B
MEF2C ALOXE3 SLC22A8 EMX1 ZBTB44 TSPAN7 RAI2 SV2B CD177 CLCN6 DNAH2 FMO1 ASRGL1 CSRNP3 ZNF287 ASXL3 CREB3L2 DIPK2B WRNIP1 IQSEC2 SCN8A KCNJ2 EIF2AK3 DNAJB9 APOL3
NOP53 ZNF426 KIR2DL4 SLC27A6 CTSD PCDH12 IL26 CDKL3 PRKG1 PNOC CLDN8 UMOD RAB30 P2RY4 SYT1 CA7 CYP7B1 PRODH2 ZNF304 ADCYAP1R1 SLCO3A1 OLFML3 MOGAT3 POLR3B POLI
CUBN RSPH6A C2CD3 SWAP70 IRF1 CPED1 OLFM1 TCP10L ADAMTS5 GRAMD1C SEZ6L BRAF COLEC10 DAO OMD KCNK5 FKBP1B NPY4R2 SELENBP1 LMAN1L CAB39L ST8SIA3 SOX17 NHERF4 EEF1AKMT3
PRMT8 TACC1 KITLG PTPRN SLC6A7 CELSR3 WNT6 LOC102724560 CD93 CIBAR1 LGI2 PTPRT TCEANC2 CLIP3 RBPJL OR1D2 CDH6 PELI1 ATF7IP2 CD40LG KCTD14 SEMA6D VEGFA CCDC33 RNF122
ANKRD37 COL16A1 SLC66A3 SLC6A12 ICAM5 CBFA2T2 PCDHA9 PTPRN2 DRP2 SMIM41 SLC5A2 DIPK1A SCN3A TMEM39A BBOX1 KCNMB3 DZANK1 HHLA1 TSPO2 BMP3 SLC2A11 AMHR2 MUC3B PDYN INSM1
TAS2R4 RTN2 FSHR CA4 CERK CD207 TESK1 KIF5A APOBR ZBTB39 EML1 TRAF6 CHAC1 FGF14 ANK2 SLC22A14 DKK3 TRIM10 LEFTY1 DUSP21 ARPIN-AP3S2 CNNM2 BTBD8 MGAT4C ZNF354A
ZNF362 IL1R1 CAMK1D GGTLC1 PPP1R9A KCNIP1 RHAG LTA TMEM143 GYPB KCNJ14 IFRD1 VSTM4 HOXC4 TBX6 SCPEP1 PAIP2B GDAP1 GHSR RDH8 CLDN14 CACNG3 TJAP1 IGSF1 NPHS2
HOXC5 ST3GAL2 H1-2 ZNF334 MMP9 HTR1B DDX10 LGI1 GRIP2 CCDC15 AJAP1 SLC4A5 NVL KCNA1 LRRK1 PTPRU TCEA2 DIAPH3 JHY BTG1 PCDHGA3 FGF1 RFX3 GCM1 CACNA2D1
CASR STON1 KANSL1L CEP152 ADGRB2 PAH EGFL8 FAABTP SMPD3 ICAM4 ERMAP NEU3 MAGEC3 SLC39A2 MYO3A CRMP1 AIPL1 KCND1 GHRH KCNK3 PLXNA2 MAP3K19 RHCE FOXH1 GADD45A
RASGRP3 PTPRD ETS1 ENTREP2 IFT70A CAMTA2 ZNF345 EYA3 SULF1 RPH3A GABRD FRMPD4 PROZ SLC34A2 HIC2 HAPLN2 GSTM2 FKRP SYP PCDHGA10 FGF6 IFNAR1 CPLX3 KCNJ1 PODNL1
TTC21B SH2B3 MX1 PRDM14 DTX3 DNAJB4 ZNG1A FOXI1 FICD BEX4 GRM5 HIVEP1 GRIK4 RASL11B SLC17A2 ZNF652 GRK3 SLC30A4 MS4A12 SNCB DMAP1 NEUROG3 HTR3B MMP24 BRME1
APP VWA7 SLC1A6 USH2A ZFPM2 ZNF280A FCHO1 SOX2 MOCS1 PPP2R5E DLGAP2 FES APOL5 CRYGA SYNE3 CADM1 TMC7 SAGE1 TMEM8B BDKRB2 LIPC FOS AOC2 OR2J3 MYRIP
UNC13A PPEF1 NXPH3 CHRNA6 RORC UVRAG BSN CEP162 ATAD5 CHRM5 TAB1 KIAA1614 KNTC1 TRIM49D2 IL37 PGAP4 EGR4 OPRK1 SSTR2 ARL4C SSPN PDE1B MMRN2 MAFG IFNW1
NINL CPZ EPB41L4A MSANTD2 CAMTA1 OR2C1 MCHR1 SEC24D TAS2R1 IFT22 FGFR4 DENND2A KCNA10 GRAPL TEK COBLL1 LRP2 CNPY3-GNMT KRTAP5-3 DNAH7 GPR63 GRIA1 RGCC CARS1 CHD9NB
THRB CCN5 SYNPO2 MUC1 ANGPT2 GJA9 WIPI1 PRH1-TAS2R14 RCBTB2 PCDHGA11 KCNH1 BHMT NFKBIE OR2B6 DNAI7 SCGB1D2 SRY FFAR3 CASP1 VSIG2 CNGA1 UPK2 CIAO3 ANXA9 PLPPR4
ZNF286A RLN1 ACP3 TBXA2R BTNL2 IFNA7 BMPR2 PTGIS PPP1R12B ALOX15B TBX4 PCLO FARP2 TRPV5 PLEKHA6 MBTD1 TRIM13 ZNF34 CCDC177 IBSP STARD5 EPS8L1 CA5A BDKRB1 TEX15
SLC22A13 RGS7 CAMSAP2 TAC3 LFNG ZNF780B DNAJB5 TPPP3 MSMB SLC6A13 CES3 TOX3 SEZ6L2 RAI14 GFPT1 RASA4B ZNF232 GRM6 SHOX2 SAMD4B TRIB3 PSMB10 PLA2G2E TRPA1 ZIC3
ESRRG CCDC40 PCDHGA8 GABRG3 NOTCH4 LYZL6 RUSC2 EMX2 FGF16 ADAM11 MCC RSPH14 CASP10 SYNDIG1 CXCL3 OLFML1 PCDHGA9 ZNF215 SLC29A3 CLEC5A HSPA13 MMP27 INHBE SNN RMC1
SLC7A11 KLHL1 SCIN CACNA1F KCNJ6 POPDC2 ZNF549 OLFML2A DIRAS2 ZNF197 H2BC6 ZNF221 RHBDL1 KLHL3 PNRC1 MAP4K2 C2CD2L H2BC3 IFNA10 SNCG ADGRD2 GAL3ST4 DOCK4 IL25 PPP4R4
LAX1 TAF1C PTPN21 MMP1 CTNND1 WNT3 QSER1 DKK2 AKAP5 TDRKH IL17RA ZBED2 THBS3 NSG2 CCDC87 LOC100652777 GPRIN1 DNAI1 GOLGA6B RENBP TACR3 HPGDS TMPRSS6 VGLL1 AP1G1
DDX25 IL23A EXPH5 GABRA4 PCDHA6 FRMD1 MTNR1B TBCEL TIRAP BBS9 CSRNP2 JAK2 GRIN2B GABRA1 BRSK2 BMP8B THEMIS2 MTCH1 STX4 SARS1 NXF3 MYCT1 UNC5C KRT2 STXBP5L
CRYGD HOXA2 HSPA6 GNAT2 CHRNB4 MMP2 TBX5 ZNF175 GORASP2 SLC22A2 PIGU OR1E2 IDO1 KLF13 PYHIN1 PCDHA2 KCNQ3 ZNF10 BUB1B PPFIA2 PREPL TES IFNB1 PHKG2 GREB1
OR7C1 PRKCE CDSN GRIK3 KCNB1 SPTA1 MON1B ARHGAP33 CNMD GNAT1 IL17F CARTPT ATG10 SLC18A1 ATP8B2 IKBKB CELA2B FAM149A MYO16 IL3 GALNT8 ZNF550 GIPR IL33R TNFSF4
ULBP1 WARS1 GMPR ATF3 PLXDC1 CRELD2 GYPE HEY2 DPYSL4 CD1E VN1R1 PRR14 PEX5L CNGA3 GRB7 NRXN3 GNB3 COL1A2 LOC122526780 SLC17A7 NTNG2 ARSF IFNA16 PI15 KPLCE
PABPC4 SPOCK3 ELF4 LARP6 PAF1 CHRNA3 FZD1 LY6G6C GCNT4 NTSR2 NID1 RAB3B COL18A1 SLC2A4 ZNF710 GPRC5C DPP4 SEMA5A GRPR TESPA1 NEU2 RAB31 STAG3 EYA2 MAPK8IP2
FGF22 RUBCNL CYB5R5 AGPAT4 CELF3 PARVA TEX11 PZP NEB SLC6A5 HPCAL4 MYCL CNKSR2 GDPD3 LIN28A NPIPA6 OR10H3 PRSS23 ZNF93 KIF24 KCND2 CABP1 GDF9 ZXDA RIPK4
CLK3 CCL1 ABCD2 GDF11 CSPG5 KLK2 CEP70 WNT8B GTF2IRD2B PCDHB8 SLC34A1 ARMCX4 EHF KCNS3 ZKSCAN3 TAS2R3 NFASC CAMK1G DHX35 CMAS SCGB2A2 PRDM11 DNMT3L HPSE2 ZKSCAN7
ZNF385D JCAD GABRB3 NEUROD6 OR1A1 ARMCX5-GPRASP2 SLC15A2 RIMBP2 PKDREJ DNASE1L2 ZNF225 EMILIN2 CTNNA3 NRDE2 MEPE PHAF1 SART1 SEMA6B CRIPTO3 TRIM46 RPAP1 RRH SEL1L SPRED2 GPC5
CLDN6 MAGI2 INAVA IQSEC3 FOXL2 CPAMD8 FGFR2 OPN1MW3 OR1F1 MYO1D COL1A1 PLCB1 CACNG2 SPIN2A PCSK2 GLT8D2 TIMM22 UPK1A EEF1AKMT4-ECE2 IL36A H2BC17 NAV2 GPR19 MS4A5 ZBTB3
CLCN1 MS4A2 DNAJC6 PACC1 KIF26B FLRT1 CHRND ERN1 IFT27 SEC14L4 TULP3 TUB OR12D2 CDKL5 PRAMEF10 MEIS2 ZNF559-ZNF177 CHKB SH3BP5 RGSL1 CRYGB GCLM CDH20 THPO MTMR10
PSG11 CCDC181 ADGRF5 SIGLEC6 ZNF701 PCK2 PRAMEF13 RAPGEF4 PGR ERV3-1-ZNF117 CD248 TPBG SBF1 OMP SRF SSX1 SCAI BRWD1 CNNM4 DRD2 GOLT1B PPT2 ENTREP1 MOBP PECR
ALPK3 ZNF343 PALMD KCNJ15 TMPRSS2 SLC8A2 HTR1E ELL NANOS1 IFT38 NOS1AP GJB4 ATOH1 NECAB2 CDH9 ARHGAP6 AMH NPBWR2 CREB3L1 AANAT SNX13 PRKG2 ARHGAP25 ADGRL4 SASH1
STS TRIP11 SSTR4 CLCA4 TP73 UCMA FEZF2 TEAD1 SLC24A4 CRIM1 PDGFD KMT2D KCNAB1 BPY2B SLCO1A2 PIGR DRC3 NMBR ZBTB10 RNF103 FGF5 GEMIN8 ABCC9 RIMS2 MPC2

Decreased expression (1000):
CRTAP DCK MRPS16 UQCR10 CD81 TIMM9 CCNB1 MSMO1 STMN1 VPS26A PCNA CD44 HDAC2 FASTKD5 DNTTIP2 RUVBL1 TEX10 TIMM23 PYGL GALE POLE2 ANXA7 TM9SF3 DNAJC9 SH3D19
RALGDS DLGAP5 PPP2R3C RGS2 POLR2L HADH PAFAH1B3 TFB2M SCYL3 C1QBP YTHDF2 ABCF3 PSMG1 SUPV3L1 GRSF1 MRPL12 ECHS1 MNAT1 NLRP2B AKT1 SCARB1 FSTL3 LAGE3 MRPS2 PCBD1
CCNB2 LAMTOR2 KIF20A DENR LRPAP1 CCT5 SLC35F2 MYC PPIC DDX50 MRPL33 MAP3K6 EBNA1BP2 STUB1 CDK7 PPA1 AMDHD2 ABCE1 BLVRA GLOD4 TACC3 LYPLA1 CDKN3 MRPS30 NDUFA8
NEDD8 TSPAN6 PPP3CB NPR2 ITGAE CDPF1 IARS2 SREBF1 SACM1L SHOC2 CPNE3 ZNHIT3 OLA1 MAD2L1 POLR2H GET1 NDUFA3 AURKB CD151 URM1 GTF2A2 ARL6IP5 EXOSC4 COX6B1 TMEM50A
RTRAF CTPS1 ALDH18A1 PNPO ADI1 STK25 SLC25A46 EZH2 PUF60 ENDOG SDR39U1 CENPA APOO FABP5 COQ3 HSD17B10 CUEDC2 RBKS FPGS CDC123 LDLRAP1 TBCA SEC24C UBA3 SDHB
CUTC PPP1CA TRAPPC3 SLC30A9 NHP2 SACS MRPL16 ISCA1 TRPC4AP FKBP3 TSEN2 CCNA2 TMEM11 AIMP2 EMID1 FASTKD3 KRR1 EAPP PSME1 CD59 MCUR1 PRKAG1 PLK1 ETFB COA3
RPA3 LPGAT1 TMCO1 HMG20B PHB1 SESN1 NIPSNAP1 GNG10 MTG1 SRRD APEH PPA2 PMPCA PIK3R1 BIRC5 ODAM RNPEP PSRC1 NPM3 MRPS33 CMPK1 SNUPN TFAM NIT2 IDH3A
WAPL MEMO1 AKR7A2 ATP5MC1 RMI1 GTPBP8 PRPF4 BUD23 MRPS27 MKRN2 ATP13A1 HSPA14 POLR2F DVL1 CDK1 TXNDC9 UROS MACROD1 PAICS PMF1-BGLAP HEBP1 CD320 HYAL2 SNRNP25 IPPK
POLR1A CCT7 SAC3D1 RWDD1 TOMM20 ENTR1 CIB1 RBM34 EMC6 CENPN RETREG3 POLR3K EIF3B ASCC1 STX10 PRDX1 OXSM RAN RPP30 SLC37A4 IBTK B4GAT1 SLC35D2 CEP55 BCAP31
PDCD5 SNX17 TSNAX SSNA1 NOAZFP RPL36AL TRIP13 ATP5ME NOP16 CBR1 XPO6 HMMR NAE1 PDHB XPNPEP1 PCCB G6PC3 CBX3 DNAAF2 COASY PSMD3 STK26 CENPX BCL7B SKIC2
ATRAID SLC27A5 SEC61A1 SNX24 HOXA10 RNF130 RCC1L TRMT61B HNRNPH2 COMMD9 SERPINB6 RPL36 CERS1 TSEN34 ADRB2 PDSS1 WDR82 PSMB8 BLCAP DDB2 ATP6V1G1 ACY1 PBK TUBB6 YME1L1
TSPAN4 GCSH TLE1 VPS4A GOLM1 THAP11 MRPL23 TMEM134 PXMP2 AURKA PRPS2 SOX15 PFN1 CDK6 ARFGAP2 INPP5F MECR CHMP6 DRAP1 TSPAN13 PSMA4 DERA CBFB MAN1B1 ARPC5L
TOMM34 HDHD3 NSA2 SKP1 ATMIN PNKP CKS2 RNASE7 MAEA NAA35 BOLA1 MRPS17 NUP54 PPP1R8 CDC20 ZDHHC24 ITPA SNX3 ATP6V0B HLA-DRB4 BSPRY NCOA4 ERMP1 CAPZA2 AFG3L2
ATP5F1C PITRM1 MRPS7 DPH2 OXCT1 CYB561D2 RBM14-RBM4 SELENOW SSBP1 SNRPB HAUS4 DNM1L ERH HEATR3 UQCC1 MCUB COQ2 ADIPOR2 TECR POLG2 SLC6A15 EIPR1 VPS4B MRPL3 COX7C
EDF1 GAA RPL39L AAR2 SUB1 LSM4 OXLD1 TWF2 DDIT4 EOLA1 CCL21 TARBP1 MYCBP SRPRB GFUS KDM1A BACE2 MCTS1 TMX1 MTX1 DCXR ANP32B UBE2C DBF4 UBA2
DHX29 CMC2 ZDHHC6 RABIF NIP7 GRPEL1 ENY2 WDR43 RPP38 RPL26L1 FUCA1 EPHA2 TIMM13 ATP5IF1 LDHD SKIC8 NDUFC1 DMAC2L COX17 PPIE GLB1 TSPAN14 SNRPF GTF2H5 TMEM187
TEFM ASCC3 FLVCR2 ELOVL6 WDR41 JPT1 AP5M1 NME1 SNAPC1 GADD45GIP1 MRPL46 THOC7 DCTD CNPY2 ATP5MF TFB1M ARHGAP10 HNRNPUL1 EXOSC5 VBP1 RNPS1 ZBTB25 CCNC KIF14 HOXA5
NUDT1 CCNI PEF1 CBR3 MRPS34 EEIG1 DHFR NIPSNAP2 DHX15 MRPS15 ZNF593 ATOX1 FADD PACSIN2 MRPL19 CNIH1 SERPINB1 COMMD3-BMI1 NDUFA1 CSTF3 MDH1 TOMM6 PEX3 ANP32E VTA1
SRP54 RUVBL2 PAIP1 UBP1 ACP6 FAM216A MRPS18B TMEM33 SRP9 DOLK COX5B CCT3 DHRS7 POP5 MSL1 HMGCS1 COX7A2 SPINK2 IDI1 SLC41A3 SNRPE RHOA RABEPK NAA15 EIF4G1
GOLGA7 P3H4 PLGRKT GYS1 SLC5A6 NDUFB1 TOMM22 DUS1L USP33 CHPT1 NUP42 FUS DPM2 MZT2B BTBD1 NDUFS3 IMPA1 DDX46 CDCA4 CNOT7 LYRM1 ZNF185 PDCD6 UBE2D1 UQCRC1
PCMT1 USF2 DCTN3 BMS1 XPO1 LOC112694756 SUPT16H PSMB4 CDCA3 TIMM17A EVL IGFLR1 POLR2G UBE3C PMVK CLOCK ABITRAM INTS3 HACD1 RFC2 BUD31 GIPC1 NACC2 NDUFV1 SRPX
NHERF1 EIF6 ZBTB24 IMPDH2 CASC3 TOM1L1 MRFAP1L1 APPL1 ARPC1A CHMP7 BOLA2B DTYMK PGM1 OSBPL8 SEMA4D TAGLN2 JTB UCHL5 KIF11 AP2M1 S100A3 ALDOC ZNHIT1 SNRPD2 NUP43
ANXA3 TRMT5 TOP2B MAPKAPK3 ATP13A2 SNRNP35 BTN3A2 STN1 SIGMAR1 SPDL1 SDHC SGPL1 GRWD1 WDR83OS NSDHL S100A10 KANSL1 OXA1L COX8A LAIR2 SPPL2A PSMD8 PES1 PEBP1 POLE3
PTBP3 HNRNPR METTL18 ACKR1 SMYD2 HMOX2 BST2 DLGAP3 CCT4 PCDHB16 HERC6 ACTR1A TMEM186 PM20D1 RPP40 SLIRP CERS6 PRAF2 ARL6IP1 NOL8 NDUFS8 SERPINB3 BUB3 MRPL17 NME4
MTCH2 GTF2E2 GEMIN6 LSM3 CD164 NME3 TMED3 NSMF RCC1 UTP3 CAAP1 TMSB10 RAB11A SRP72 RABGGTA CHMP2A DBR1 ZWILCH FBXO5 CD58 ACOT2 TOP2A CKAP2 SNX6 CST3
SLC25A2 ARPC4-TTLL3 PARG ALDH9A1 SPTLC1 ITGB3BP BCKDHA ZDHHC18 PSMB3 CIRBP TATDN2 VDAC3 CRIPT RBM23 CSE1L PTGES ACTN1 MRPS35 FN3KRP UBE2S MCAT BRIX1 ENTREP3 NCBP2 IL18
CKAP5 COMMD8 SLC39A4 HERC5 PSMD10 LOC124908558 ATP6V0E2 ASB6 FBXL5 GPAA1 APRT SF3B3 HSD17B12 PRMT5 PRMT3 SEH1L IL13RA2 P4HTM TRIM9 TRIAP1 SLC26A2 UBE2V2 CHEK2 RANBP6 TBP
CETN2 PRKCH TMOD3 VWA1 DHX40 MS4A4A GOLPH3 NPLOC4 PSME3 PPP2R2A UGCG TMEM109 SYPL1 CENPS-CORT NDUFAF3 LRFN4 ATP1B1 GATD3 ERBIN GGPS1 DPY19L4 PPIF FAM169A PCBP4 TTK
NOLC1 POLR2I CA9 RBM3 NAA10 HEATR1 TMPO MED24 SUV39H1 PRKCZ RWDD2B KIAA0586 GANAB NCBP3 SLC30A5 ATP5PF GALNT1 ZCCHC24 DHCR7 SNRPC CAMLG KYAT3 PRMT1 ARL6IP4 TMEM147
ATP5MC3 STOML2 ECPAS GFPT2 TSPAN3 LSM2 MLH1 TM9SF1 CAPZB PRELID3B NNT PPIP5K2 FXYD5 GMPR2 SLC25A10 GET3 UBE2N ECHDC1 UNG ACSL1 NDUFS5 TUBB4B ARL10 MLXIPL GGCT
FRG1 METRN IGF2BP2 LIPG PPRC1 HDGFL3 PTER SFXN1 CXCL13 PLP1 TRIM44 ARF5 HAX1 CRYZ PFKP POLR2B NDUFB6 ADO SORBS3 EIF4E SNRPA1 DPM3 COG4 UBE2M POMZP3
LARP4 DYNLL1 GPN1 SORT1 TCTN3 GLRX3 TMEM267 ADGRE5 TSPO RSU1 PEX11B TMEM106B XYLT2 ORMDL2 TAX1BP3 SLC29A2 CDIPT SF3B5 ALG6 STAT3 ATP1B3 F5 MRPS22 NDUFA13 MLH3
PTTG1 DGAT1 FARSA HSDL2 EGLN2 PHF2 FXN NUTF2 CCND3 CDK4 LRRC20 TBC1D10C IFRD2 SPTSSA ASDURF PRPF3 HNRNPK MRPL58 PTBP1 GRAMD1B IFITM2 BCLAF1 PSMB7 BCL11B TEX2
B2M TRIM6-TRIM34 AGPAT2 DYNLRB1 IDH3B ZNF189 COX16 EIF3I CCL18 ZNF672 MARCHF5 S100PBP DMAC2 ECD SUMF2 SPINT2 GINS2 F13A1 SLC38A6 CAPNS1 NAT10 NELFB RAD23B PARP1 EMD
RANBP17 FBXW2 SMARCD3 RIOX1 REEP1 RPS26 NETO2 AGA UQCRH CCNT1 TMEM106C HLTF BZW2 NOP56 RACGAP1 ACTR6 TASOR DECR2 GMFB TNPO1 NDUFA10 PPP1CB SLC46A3 PROS1 CLIP4
QDPR TMEM14B TMED1 VDAC2 SCAND1 SPC25 MRPL9 SFI1 NOP14 WDR12 TRIM28 NDUFB2 MOCS2 PPP2R1A CHUK LEPROTL1 RFK PUS1 SLC25A11 TSPYL1 REXO4 PCLAF CEBPA TIMM10 ST6GALNAC2
HSPB1 CHTOP COCH SERPINB4 ADSL TLE5 CRBN CLNS1A SKIC3 ANAPC5 ASAH1 ISOC2 KCTD3 ALG8 SOAT1 ANKRD28 ISCU MCRS1 THAP12 LSM8 CACYBP PARL DIMT1 MT1X FAAP100
NAP1L1 GTF2IRD1 LDLR NDFIP1 MEPCE YTHDF3 MTPAP ILK SRSF9 MRS2 RNF187 GIN1 TRAPPC4 PON2 JARID2 SAA2 YY1AP1 UBB EXOSC9 FASTK GPS1 SERBP1 OSMR CHCHD7 EXOSC8
RETSAT EIF2S1 MTDH GNG12 RMDN1 VRK1 DEPDC1 MMS19 RTL8C PAGR1 HSPBP1 AKAP8 HARS1 MAGED1 SPNS1 SPCS1 MAK16 IMPDH1 HEXIM1 CPVL PRKAA1 RCHY1 PLAC8 ACTR10 ECT2
EPB41L4B DARS2 THTPA TMEM208 BCKDK SCD AMFR CDA NUCKS1 PSMA3 GAK PLK2 GUF1 NRBF2 ECI2 RLIG1 TCOF1 CDC25B FARS2 LRBA MRPL20 SRSF3 DIAPH1 BAG2 SRSF6
